NR5A2 knockdown 96h HA1E
Homo sapiens, Enrichr library L1000 Kinase and GPCR Perturbations

Set type: genes differentially expressed after knockdown, knockout, mutation or overexpression of the named gene
Resource: https://clue.io/

Up-regulated or higher (300):
ACAN, ACTMAP, ADGRE2, ADORA3, ADRA2B, AFF2, AGAP2, ALDH1L1, ANGPT4, ANKRD12, APC2, APOBR, AQP8, AQR, ARHGEF12, ARSD, ARSL, ATG10, ATG5, ATN1, ATP2B3, AVPR1A, BCAP29, BRD7, C22orf31,
C5AR2, CA5A, CA5BP1, CAPN11, CASP9, CBARP, CBX7, CCR1, CCR8, CD1C, CD226, CDX4, CEACAM6, CFAP46, CKMT2, CLEC4E, CLIC2, CLOCK, CNOT8, CNTN2, COX4I1, CRACDL, CREBZF, CSF1R, CTBP2,
CUL7, CUL9, CUX2, CYP4F8, CYTIP, DCUN1D2, DGCR6L, DHX34, DKFZP434A062, DLK2, DLX4, DNAJC17, DNAJC6, DOC2A, DPH5, DUX4L8, DYRK4, ECEL1, EDN2, EEF1AKMT3, EFNB1, EIF4A2, ELAVL4, ERBB3, ERVMER34-1,
ETNPPL, EXOSC5, FAM76A, FAN1, FBXO38, FBXW10B, FCAR, FETUB, FKBP1A, FSCN2, FUT9, GABARAPL1, GABRA3, GAGE1, GEMIN7, GNB1L, GRIN2B, GRM5, GSTM1, GSTM2, GUCA2B, GVINP1, H2BC15, HECA, HILPDA,
HLA-DOA, HNRNPUL1, HRH2, HTR1B, HUS1, HYAL4, IBA57, IKZF2, IL18BP, INE1, INPP5K, INTS11, IRAK4, IREB2, ITFG1, IVD, KANSL3, KCNA6, KCND1, KDM6A, KDM8, KHDC1L, KIF25-AS1, KLK14, KLRD1,
L3MBTL1, LAGE3, LIG4, LILRA1, LINC00472, LINC01565, LLGL1, LOC100130741, LOC100134713, LOC220077, LOC79999, LPCAT4, LRPPRC, LRRC14, LRRC19, LRRC32, LY6G6E, M6PR, MAGEB3, MAML3, MAP1A, MAPK4, MARCHF5, MASP2, MAST2,
MFAP1, MILR1, MIR622, MKRN7P, MOSPD1, MRPL16, MRTFA, MTMR1, MYO15A, N4BP1, NBR2, NCKIPSD, NCOA3, NCR2, NDUFA7, NECTIN1, NEURL1, NMUR1, NOVA2, NPFF, NPTX1, NPY4R, NR2E3, NR5A1, NRG2,
NUPR1, OBP2A, OR3A2, OS9, OSBPL2, P2RX2, PAX3, PAXBP1, PCDHGA9, PCSK6, PDCD1, PDE4DIP, PDE7B, PDX1, PELO, PHEX, PHKG1, PNLIP, POLRMT, POU6F2, PPP1R3D, PRIM2, PRKACB, PRKCQ, PRLH,
PTPRJ, PWP2, RAB27A, RAB40A, RALGPS1, RAMP2, RARB, RAX, RFPL3, RFX1, RLBP1, RNASEL, RPL6, RPLP2, RTN2, S1PR2, SACK1E, SARS1, SCAI, SCARF1, SCGB1D2, SCN9A, SDHAP1, SDK2, SEL1L,
SEMA6B, SH2D3C, SH3YL1, SIGLEC8, SKIC3, SLC16A8, SLC24A1, SLC28A1, SLC49A3, SLCO1A2, SMAD5, SMAD6, SNAI1, SNCA, SOX18, SSTR3, ST14, SUPT7L, SUV39H1, SYN2, TACR1, TAF5L, TANK, TAS2R14, TBCD,
TBX1, TCP10L, TEKT2, TEX41, THAP3, TLE6, TMA16, TMSB15A, TNFSF18, TOR1B, TOX4, TRAPPC2, TRIM10, TRMT13, TRPM6, TSPO2, TTLL1, TTLL5, TTPAL, TUB, TUBGCP2, UBASH3A, UBE2B, UFL1, UST,
VAV3, VPREB3, VPS13A, WDR25, WIPI1, WIZ, YARS1, ZBTB17, ZC3H7B, ZCCHC2, ZFTRAF1, ZKSCAN5, ZMAT4, ZMYM1, ZMYM6, ZNF205, ZNF215, ZNF221, ZNF227, ZNF34, ZNF426, ZNF440, ZPR1P1, ZSCAN2, ZXDC

Down-regulated or lower (300):
RXFP3, B4GALT2, KHDRBS1, RASSF8, IL24, GNAS, NDUFS2, ADCY3, SPAST, ANKRD40, SPAG7, ATF6B, PHF2, KRTAP5-9, PAWR, CBL, RNPEPL1, APPBP2, RABL3, ST8SIA2, RNF121, RPS7, STMN3, LYZL6, IL6R,
CNN1, AMIGO2, ITGA9, ENTPD2, BHLHE41, CCT5, HOXB8, SETBP1, RSU1, PSAP, CHTOP, MST1L, BPHL, CDC25C, ZYX, PAX9, PSMD6, MGAT5, NFE2L1, EXOC6B, SFRP5, CHAF1A, DUSP3, SLC35C1, LBX1,
ARHGAP1, JAG2, MKS1, KAZN, ZC3H11A, KLF2, VPREB1, LAMA5, TUBB4B, RPS3A, RPS4X, PARN, FAABTP, RPL32, TBKBP1, MSN, DNASE2B, PNPLA3, ATG2A, PES1, CALM1, USP21, PSMB8, TPM2, RNF126P1,
ZNF646, BORCS8, SULT4A1, EYA3, RCC1L, AGFG1, ENO1, PMPCB, TREH, TMEM248, PSMD1, TNFSF12, PA2G4, PRPF39, PGS1, EPPIN, CASR, EGLN2, CLCF1, WTAP, ITGB1, POU3F4, AADAC, MYL10, PRKD1,
MDM4, ANXA2P3, RPS10, ACTG2, FLJ21369, URGCP, KIFC3, LRRFIP1, EML1, CARM1, TICAM1, BMPR1B, NPY5R, TBC1D5, PLA2G3, FNDC11, GPD1, STUB1, DIAPH1, EED, TPM1, ZNF208, PIAS3, MUS81, LHFPL6,
ADO, QPCTL, CALM2, SDHA, FAM114A2, TBK1, LINC00312, EFCAB11, PSMD9, ATP5PD, C2orf42, SNIP1, SCAMP3, PRPH, GNB5, ZKSCAN7, APOL2, ACTA2, PCBP3, NABP1, EHHADH, BRD1, ACRV1, SIRT2, HAUS5,
ATP2B4, RPL7A, YIF1B, COL19A1, DCP1A, WDR4, MPZ, MRPS18C, PDLIM7, TINF2, HLA-DRB6, ECE2, HSD17B8, KDM1A, RPL21, HMGB1, CCDC85B, MFF, PPP2CB, AAAS, POLA2, PIP5K1A, TMCC1, EPHA2, R3HDM4,
NPR2, CLSTN3, IST1, MFSD1, CCN1, KRR1, ATP8B1, TADA2A, TRIM27, CUTC, LBR, USP49, SKA1, CAPNS1, GRWD1, C1orf105, VDAC1, SFMBT1, ANKMY1, UPF3A, RHOF, XRCC1, BMP1, PFDN1, PAK2,
MNX1, NUP153, TMPO, UBTF, CNGB3, SMCP, NEFH, INTS6, CRX, TNKS, CLPTM1, REEP2, METTL13, KNL1, CCNI, PSMC4, ALKBH4, SMYD5, SIRPB1, FUZ, GPR31, DDX23, WDR83OS, PPT2, RAPGEFL1,
IL21R, XYLT2, CTSF, LINC00260, SUZ12P1, VGLL3, DENND5B, ITGB3, PRPS1L1, P3H3, ITGA6, MNT, URB2, GRK2, PPP1R12A, HIVEP3, ZSWIM1, ATP13A3, CCDC92, ONECUT2, NDUFA9, POU6F1, CNPY4, POMT2, DNAJC22,
SNRNP35, NCAPH, ZNF783, MTMR4, KIAA0485, TYRP1, SIRT6, TMEM121, PNPLA2, RALGAPB, ZC3HAV1, NIN, FGF18, LORICRIN, RAN, GSG1, MIA2, OTUD4, KDM4D, TXNL4A, PHF1, NRDE2, CSK, PKMYT1, LARP1,
ODF1, RPL9, PRAF2, POLR3F, VCPKMT, RABGGTA, TSR1, GNB2, ANTXR1, MLX, FOCAD, DDX43, PIK3CG, SBNO2, ZWINT, NME1, PRRC1, TCP11L1, RAB28, POGLUT2, PSMD2, TUBA1A, PPP1R2, GAL3ST1, PLEKHM1
